Organism: Homo sapiens
Source: Enrichr library Diabetes Perturbations GEO 2022
Set type: genes differentially expressed in disease samples or models against controls
Resource: https://appyters.maayanlab.cloud/#/Gene_Expression_T2D_Signatures

Up-regulated or higher (184):
A4GNT, ABHD14A-ACY1, ACAN, ADAMTS5, ADARB2, ADCY7, ADORA3, ADRB2, AMIGO3, ANO2, ARRDC4, ASIC4, AVPR1B, CACNG4, CCIN, CCR8, CD180, CD1D, CD247, CD248, CD300LB, CDA, CDH8, CDSN, CELF5,
CEP295NL, CHRNA1, CHURC1-FNTB, CLCNKB, CLEC10A, CLEC3A, COL9A1, COX6A2, CRIPTO, CROCC2, CSF1R, CYP2W1, CYP4A11, DLGAP1, DNASE2B, DOK2, DOK7, DRC5, DUSP13B, DYDC2, EMX1, EPHA4, ESPNL, EYA1, F13A1,
F8A3, FAM135B, FAM151A, FAM153B, FAM163B, FAM178B, FAM184B, FAM20A, FCGR2C, FHL5, FOXC2, FUT7, GABRD, GDF1, GIMAP1, GJA5, GJB7, GLDC, GLP2R, GPR119, GPR148, GPR34, GPR62, GPR75-ASB3, GPSM1,
GSTM1, HK3, HLA-DQB1, HLA-DRB3, HLA-DRB5, HMGCS2, HOXA4, HRC, HSFX2, IL4, IQSEC3, IRS4, IRX1, JAML, KLF14, KLF17, KLHDC7A, KLHL14, KLHL4, KRTDAP, LEFTY1, LRIT2, LY9, MAPK15, MNDA,
MS4A6A, MUCL1, NCBP2L, NDUFC2-KCTD14, NGB, NHERF4, NPIPA8, NPIPB15, NPR3, NUTM2E, NXF2, NXPH3, OCA2, OR51E1, OXCT2, OXGR1, P2RY13, P2RY14, PADI3, PARVG, PCK1, PCSK9, PDCD1, PF4V1, PIK3R6,
PLCB2, PLCE1, PLPPR4, PLPPR5, POTEJ, POU6F2, PPP1R14A, PRKCB, PRLHR, PTCHD1, PTH1R, PWP2, PYROXD2, R3HDML, RFPL1, RGPD4, RGPD5, RGS18, RIMBP3B, RIMS4, RXFP3, SEC14L3, SEMA3G, SIGLEC1, SIGLEC12,
SIGLEC9, SLC16A8, SLC1A7, SLC22A16, SLC32A1, SLCO2B1, SOHLH1, SOWAHD, SP8, SPDYE18, SSTR4, SULT1A4, SUPT20HL1, SUSD3, SYNDIG1, SYNDIG1L, TBC1D3C, TBC1D3H, TBC1D3K, TCL1A, TFAP2E, TMEFF1, TMEFF2, TMEM72, TMIGD3,
TP53TG3, TRIL, UGT2B4, URGCP-MRPS24, VEGFD, VSTM2A, WNT2B, ZNF511-PRAP1, ZNF816-ZNF321P

Down-regulated or lower (212):
TNFSF15 CCL4 PGBD3 CXCL5 RPS4Y1 ORM1 SV2B APOL6 SELE IL18R1 AHRR CXCL8 NPIPA7 ICAM1 FCRLA DNTT GPR37L1 TRIM15 IL2RA TNFSF12-TNFSF13 HYAL4 UCN2 CBLN3 IL1B AQP9
MMP8 CXCL10 IL3RA TSSK2 ICAM5 CD274 PDPN GPR84 SLAMF1 JAK3 HSPB2 AMBN TNFRSF4 MTHFD2 ICAM4 NIPAL4 NLGN4Y MGAM2 IL1A LTB MCOLN2 CFHR3 CYP1A1 CXCL3 ETV7
NCCRP1 CXCL1 IL36G PSAT1 LYN TNF IBSP TAAR1 RELB KDM5D NAMPT CCR7 CCL8 SOCS1 NNMT TRIM10 TNFAIP3 CSF1 ZACN HSD3B1 CCL3L3 TIFA SLC5A5 HGF PRODH
CCL2 DRAM1 CYP1B1 SLC7A11 ADGRE1 KCNA2 CLDN8 CD48 CXCL2 SLAMF7 IL18BP IL4I1 SPRR1B SMTNL1 SLC6A14 IL18RAP CCL20 EREG MYO1G KIAA1210 ZC3H12A KCNN2 ASNS TNFRSF18 GFRA1
IL33R DAPP1 FOXI3 KRT40 IRF1 IL17C RARRES1 PSMB9 TNFRSF9 BIRC3 SERPINB4 TNFSF18 IL20 ALDH3A1 GBP1 ASB2 BATF3 CHAC1 TRIM31 TACR1 CTAGE6 PLA2G4C EIF1AY CSF3 PSTPIP2
S100A2 IDO1 NPPC IL19 LACC1 TIFAB IL23A IL15 USP9Y LIF CDRT4 NFAM1 DMBT1 C2CD4A BCL2A1 IRAK2 FFAR2 FGR PRG2 UTY HLA-DRB4 FGA IL7 CLIC5 TNFAIP2
FGB HCAR3 KMO INHBA SLC30A2 IL12B ZFY CARD16 EBI3 OSM TMEM119 CEBPD APOL2 IL7R PRH1 STX11 VGLL1 CASP5 SPRR2A CSF2 PLEK GDNF RHCG TAP1 ENTHD1
CD83 OXTR TNIP3 MOGAT2 INHBE MMP12 CCL11 CCL3 NFKB2 CDH19 EXOC3L4 SCGB3A1 TSLP FBXO40 IL17RB MFSD2A CCL4L2 CSF2RB CXCL6 KCNN4 NEDD8-MDP1 PTGS2 GBP3 CD80 IL24
HTR1A DDX3Y NFKBIA MTNR1A VCAM1 BPIFA1 SOD2 IL6 PRIMA1 LBP TRIM67 PTX3

Set: GSE131320 BacteroidesDorei 6Hr Hs Islet
Study: GSE131320
